Gene list: Ngs Mvt1 Cells Cd24 GSE68746 1
Species: Mus musculus
Database: Enrichr library RNAseq Automatic GEO Signatures Mouse
Study: GSE68746
Set type: genes differentially expressed between conditions of a GEO RNA-seq study

Up-regulated or higher (250):
Pid1, Slc47a1, Cacna1c, Mapk8ip1, Scarf2, Sp100, Sema3a, Syt13, Cavin2, Cp, Fn1, Pmp22, Fam149a, Ly75, Prrx1, Gpc6, Cdh26, Tmem47, Pla2g4a, Arhgap32, Obsl1, Rgl3, Osmr, Arhgef10, Pard6g,
Nrg2, Haus7, Parvb, Sec14l1, Cdon, Gdnf, Colec12, Col5a2, Cd24a, Lpar1, Gas1, Fbln2, Them6, Trim35, Gpr149, Col8a1, Sertad4, Prkd1, Klhl9, Nrn1, Foxred2, Nacc2, Ccdc85a, Cacnb2, Erfe,
Tnfrsf21, Sema7a, Rhoj, Gata4, Plcb1, Sema3e, Flrt2, Palld, Plekhh2, Whrn, Col4a1, Lrig3, Amigo2, Ext1, Hhip, B4galt6, Hspa1b, Dipk2a, Myo1b, Pdgfc, Ebf3, Irs1, Rgs2, Layn, Asap1,
Col4a2, Gfod1, Slc30a4, Fzd7, Zhx2, Gjc1, Wipf1, Irx1, Irf2bpl, Ptp4a3, B4galt2, Tceal8, Sorbs2, Nol4, Serpine2, Bdnf, Sh3bp1, Fam171a1, Celf2, Epha7, Tbx18, Dtnb, Sema5a, Tmem176a, Lynx1,
Evl, Aqp1, Arl14ep, Tshz2, Serpinh1, Ddr2, Setbp1, Herpud1, Cdh13, Bhlhb9, Gem, Pdgfrb, P3h4, Ccn4, Prrx2, Tmem64, Fam20c, Gpt2, Nr2f1, Dmrta2, Antxr1, Tcaf1, Ass1, Bicc1, Runx3,
Mpdz, Pik3r3, Ncam1, Pcdh7, Kifc3, Fam107b, Lrp12, Repin1, Ddit4l, Steap2, Cxadr, Psmb8, Emilin2, Galnt10, Fat4, Sema3c, Tmem176b, Rcn1, Six1, Map1a, Ar, Ank3, Lmo1, Rgma, Enah,
Scrn1, Cd34, Mapk12, Cln8, Ccnd2, Fgfr2, Vdr, Fads1, Atp9a, Lrrk2, Ptges, Sh3d19, Slc43a3, Lrch2, Sphk1, Pcx, Uggt2, Adgrl1, Cotl1, Dse, Fkbp10, Cxcl5, Nes, Pdpn, Ak1,
Pcdh19, Fscn1, Zfpm2, Cdkn2c, Adamtsl3, Fabp5, Smarcd3, Lysmd2, Neurl1b, Ppic, Cdh2, Kcnj2, Sgcb, Dzip1l, Mmp14, Gm6166, Pigk, Htr1b, Psrc1, Lmo4, Prss23, Igfbp7, Mthfr, Ereg, C3,
Adgra2, Timp3, Mtap, Foxf1, Nadk2, Emb, Angpt1, Kcnf1, Cpt1c, Axl, Il6st, Sdc2, Tacc1, Efemp2, Atp10d, Nid1, Tead3, Mvb12b, Zeb2, Pck2, Ntn1, Zfp503, Slc45a4, Pkia, Twist2,
Ngf, Trim44, Alcam, Tbx15, Stk39, Mrc2, Khdrbs3, Ptprn, Nt5e, Rgl1, Morc1, Aldh1l2, Chst1, Zfyve9, Vgll3, Vcan, Pcdhgb1, Pcdh18, Wtip, Sod3, Nectin2, Arl4c, Crip2, Bnc1, Pcolce

Down-regulated or lower (250):
1110002E22Rik, Abcg2, Acads, Acsbg1, Adarb2, Adgrg3, Adora1, Aebp1, Afap1l1, Aim2, Akna, Angpt2, Ankrd33b, Ano1, Anxa8, Apbb1ip, Apln, Aqp3, Aqp8, Arhgap45, Arhgef5, Arhgef7, Arl8a, Atg9b, Atp13a4,
Bcorl1, Bend4, Brwd3, Bscl2, Camsap3, Capn2, Ccdc116, Ccdc181, Ccdc68, Ccdc88c, Ccnb1ip1, Cd68, Cdk18, Cdk20, Chml, Clec2f, Cmah, Cnst, Crip1, Crlf3, Ctsl, Cysltr1, Cyth4, Dagla, Degs1,
Desi2, Dip2c, Dlg3, Dsg2, Dsp, Dusp2, Dync2i1, Eef1e1, Efhd2, Efl1, Egr3, Endod1, Epha4, Ercc1, Etl4, Eya1, Ezr, Fam167a, Fbln1, Fbxo17, Fbxo28, Filip1, Fndc3c1, Fnip2, Frrs1,
Galm, Gata2, Gatm, Gch1, Gdpd3, GM10800, Gm15280, Gmip, Gpd2, Gpkow, Grap, Hdac6, Hecw2, Hk2, Hsd3b7, Idi1, Ier3, Ifi203, Ifi203-ps, Irf8, Itga6, Itgam, Itgb7, Itpk1, Ivns1abp,
Jag2, Jmy, Kdm5b, Klhl7, Krt18, Krt19, Krt27, Krt8, Ksr2, Lamb3, Larp4b, Limch1, Lipg, Liph, Lipn, Lonrf3, Man1a, Maoa, Mgat5, Mgst3, Mia2, Mmp3, Morc4, Mt1, Nbeal2,
Nckap1l, Nedd4l, Nifk, Nlrc3, Myc, Nsd1, Ntn5, Nvl, Nxpe3, Ociad2, Ocln, Padi4, Pappa2, Pcsk6, Pde5a, Pde8a, Peg3, Perp, Pfkfb3, Pkp3, Plet1, Plp2, Pls1, Pnpla6, Podxl,
Mbp, Ptch1, Ptk2b, Ptpn3, Ptpn7, Pus7, Pxdc1, Qsox1, Rab3gap2, Radx, Ralgps2, Rapgef5, Rasa4, Rasal2, Rassf6, Rhov, Rhox5, Riok1, Rnf128, Rnpep, RP24-560O24.2, Rph3al, Rps23, Rps6ka6, Rreb1,
Rtkn, Sack1g, Sash1, Scamp1, Scn8a, Sde2, Sec14l2, Selp, Serinc2, Serpinb6a, Serpinb6b, Serpinb8, Sgpl1, Sh3bgrl3, Shroom4, Skic3, Slc19a2, Slc25a13, Slc38a1, Slc44a2, Slc71a2, Lat2, Snx30, Soat1, Sorbs1,
Sprr1a, St3gal6, St6galnac3, Stc1, Swt1, Syne2, Tagln2, Tbkbp1, Tcam1, Tcp11l1, Tenm4, Tent2, Tgfa, Tiam1, Timm17a, Tmem183a, Tmem37, Tmem40, Tmem51, Tmlhe, Tmtc2, Tnfrsf10b, Tnfrsf26, Tnfsf4, Tnnt3,
Tns4, Traf1, Trim25, Trim54, Trim71, Trpv2, Ttc7b, Uba1, Ubash3b, Uchl5, Uck2, Ugcg, Usp43, Wdr26, Wdr37, Wdr44, Wdr45, Wwc1, Xk, Xpnpep2, Ydjc, Zfp52, Zfp57, Zfp704, Zfp820
